Organism: Homo sapiens
Source: Harmonizome dataset Carcinogenome Chemical Perturbation Carcinogenicity Signatures
Set type: small molecule perturbation
Association: gene-small molecule perturbation associations by differential expression of gene following small molecule perturbation
Measurement: gene expression by L1000 assay

Increased expression (33):
MLLT11 PRKCH CYCS RPL39L PTGS2 C2CD2 P4HTM CHMP6 ABCC5 E2F2 CCL2 ETS1 COL4A1 ADRB2 CHN1 GSTZ1 GNAI1 NNT TIAM1 TBP PEX11A HERC6 PARP1 LOXL1 PKN1
HSPA1A OLFML2B MAPKAPK5 EGF OXCT1 RRS1 INSIG1 CCNF

Decreased expression (20):
- DUSP6 (dual specificity phosphatase 6)
- CCNB1 (cyclin B1)
- DHRS7 (dehydrogenase/reductase 7)
- OXA1L (OXA1L mitochondrial inner membrane insertase)
- CDC20 (cell division cycle 20)
- TCTN1 (tectonic family member 1)
- CASP7 (caspase 7)
- FGFR4 (fibroblast growth factor receptor 4)
- DNAJA3 (DnaJ heat shock protein family (Hsp40) member A3)
- PKIG (cAMP-dependent protein kinase inhibitor gamma)
- FABP5 (fatty acid binding protein 5)
- SLC7A5 (solute carrier family 7 member 5)
- NRIP1 (nuclear receptor interacting protein 1)
- SPAG4 (sperm associated antigen 4)
- LAGE3 (L antigen family member 3)
- CAB39 (calcium binding protein 39)
- NVL (nuclear VCP like)
- COL9A2 (collagen type IX alpha 2 chain)
- RPS5 (ribosomal protein S5)
- KXD1 (KxDL motif containing 1)

Gene list: CRCGN013_HEPG2_24H:A16
methyleugenol 5.05 um perturbation at 24 h in HEPG2 (Carcinogenome)
